Organism: Homo sapiens
Source: Enrichr library Gene Perturbations from GEO
Set type: genes differentially expressed after knockdown, knockout, mutation or overexpression of the named gene
Resource: http://www.ncbi.nlm.nih.gov/geo/

Up-regulated or higher (184):
ABCA1, ABHD17C, ABHD3, ABHD5, ACVR1, ADM, AIMP2, API5, ARHGAP19, ARHGAP28, ARL5A, ARL6IP1, ARRDC4, ASNS, ATL3, ATP5MC1, ATP5MJ, ATP5PF, ATP8B1, AURKB, BBS2, BLOC1S6, CARM1, CAV2, CCNQ,
CDC20, CDCA8, CDKN3, CELF1, CEMIP, CEMIP2, CLDN12, CLSTN2, CLTC, COL6A1, COQ3, CPOX, CRKL, CTDSPL2, CYP1B1, CYRIB, DARS2, DDAH1, DEK, DERA, DKC1, DNAJB6, DNAJC24, DYM, EEF2K,
EFHD2, EHD1, EIF5A2, EML1, ETV5, F2RL1, FAM167A, FAM234B, FAM91A1, FBXO28, FERMT2, FJX1, FLNC, FOXN2, FZD6, GATAD2A, GGNBP2, GHITM, GINS3, GLCE, GLO1, GMPS, GNL2, GOT1, GPT2,
GSK3B, GTF3A, HBEGF, HCCS, HECTD3, HNRNPA0, HNRNPUL2, HSPA14, IGFBP5, ING2, IPO8, IREB2, ITPK1, JPT1, KIF3A, KLF2, KPNA1, LMBR1, LOC401127, LRRC47, LSM6, MAK16, MAPK6, MCU, MEMO1,
MFAP1, MIX23, MOK, MPHOSPH9, MT1E, MTPN, NCAPG, NDC1, NDUFA8, NSMAF, OAT, OGFRL1, OSBP, OTUD6B, PCBP1, PDIK1L, PIMREG, POLA1, PRELID1, PRR32, PSMC2, PSMD12, PSMD14, PTPRF, PTS,
PUDP, RAMAC, RDX, RHOB, RIN2, RPF2, RPL29, RPP40, RPRD1A, RSL24D1, RSPRY1, RYK, SACS, SAP30, SAPCD2, SCML2, SEPTIN3, SEPTIN7, SGMS2, SLC22A4, SLC39A6, SLC66A3, SLC9A6, SLX4, SMAP2,
SNAP23, SNHG9, SNORD36A, SNORD96A, SPOCK1, SRRM1, SSNA1, STAG1, STARD3NL, STK39, TAF5, TFAM, TGFB2, THAP12, TIMM10, TLK1, TMA7, TMED5, TMEM167A, TMEM200A, TMEM41A, TMEM9, TMPRSS11B, TMTC3, TP53INP1,
TRMT6, TSEN2, TXNDC12, UAP1, UBAP1, UCP2, UROD, USP5, UTP4

Down-regulated or lower (416):
A4GALT, ABHD6, ABTB1, ADGRG6, AGTRAP, AIF1L, AKNA, AKR1B1, ALG3, ALOX5AP, ALPK2, ANKDD1A, ANKLE2, ANKRD37, ANKRD52, AP3M2, APPL2, ARID2, ARID5B, ASAP1, ATOSB, ATP6AP2, ATXN2, B4GALT3, B4GALT5,
BAZ2B, BBS1, BBX, BCL9, BFAR, BHLHE40, BMP2K, BST2, C12orf76, C1orf115, C5orf46, CA9, CANT1, CBLB, CBX7, CCDC190, CCDC32, CCDC86, CCL2, CCN2, CCNG2, CD55, CDC14B, CDK14, CDK6,
CDKN1A, CDR2, CEBPB, CEBPD, CFI, CHRAC1, CHURC1, CKS1B, CLASP2, CLEC16A, CNOT11, CNST, COL15A1, COL3A1, COL7A1, COX10, CRISPLD2, CSRP2, CTSV, CXCL1, CXCL8, CYP24A1, CYTH1, DAB2, DCAF12,
DCP1A, DDX54, DDX60, DENND11, DIPK1A, DMAC2, DNAL4, DOCK11, DRAM2, DUSP1, DUSP3, EAF1, EDN1, EFCAB14, EFNB3, ELF1, ELK1, ELP4, EPB41L5, EPHA2, EPSTI1, ETV6, FADD, FAM114A1, FAM117B,
FAM120AOS, FAM32A, FAR1, FBXL2, FBXO8, FKBP10, FKBP5, FMN2, FOXA1, FOXJ3, FOXL2NB, FOXO4, FOXQ1, FST, G2E3, GABARAPL1, GALNT2, GARRE1, GASK1B, GBE1, GBP2, GBP3, GDF15, GFPT2, GJA1,
GLMP, GLRX, GLTP, GLYR1, GNAI1, GPR87, GREM1, GUCD1, GXYLT1, GYG1, HAPLN3, HCP5, HEG1, HELZ2, HERC5, HERC6, HES1, HIVEP2, HLA-E, HLA-F, HMGB2, HMGCS1, HOXA5, HPRT1, HSPA2,
HSPA9, HSPB8, HSPBP1, ICMT, ID1, ID3, IER3, IFI16, IFI27, IFI44, IFI44L, IFI6, IFIH1, IFIT1, IFIT3, IFITM1, IFNLR1, IFT20, IGFBP3, IL6, IL6ST, IL7R, INAVA, INSIG1, IRF9,
ISG15, ISG20, ITGB3, ITM2B, JAG1, KBTBD2, KCNS3, KCTD20, KDELR2, KDM5B, KDM6A, KLHL24, KPNA6, KRT80, LAMC1, LCP1, LEPROT, LIFR, LIMCH1, LINC01139, LMCD1, LRCH2, LRIG1, LUM, MAGED1,
MAN2B2, MAP3K7CL, MAP4K2, MAP4K5, MARCKSL1, MAST2, MAU2, MED29, MEF2D, MGST2, MICB, MIMS2, MNT, MPPE1, MSC, MSRB3, MT1F, MTURN, MUC1, MUL1, MX1, MX2, MXD1, MXRA5, NAMPT,
NAP1L5, NCKAP5L, NCOA7, NEDD4L, NEK1, NEU1, NEXN, NFKB1, NFKBIA, NFKBIZ, NINJ1, NIPAL3, NKX2-2, NMB, NOTCH1, NPC1, NPPB, NRBP2, NREP, NUAK1, NUDT21, OAF, OAS1, OAS2, OAS3,
OLR1, OSBPL10, OTULINL, P3H4, PABPC4L, PACS1, PAFAH1B1, PAPPA, PAPSS2, PARP9, PAXIP1, PBX2, PBX3, PCED1B, PCSK9, PDE7B, PDGFRB, PDXK, PELP1, PFDN1, PGAP4, PGK1, PGM2L1, PHACTR4, PHB1,
PHF21A, PIK3IP1, PLAAT4, PLS1, PLSCR1, PMM2, PNMA2, POMT2, PPCS, PPDPF, PPM1F, PPME1, PPP1R13L, PPP1R14B, PPP6R3, PRICKLE2, PRRC1, PRRC2C, PRSS23, PRUNE2, PSKH1, PSMD9, PSMG2, PTEN, PTGES,
RAB22A, RAB2B, RAB40B, RAB5C, RAI14, RALY, RASD2, RBP1, RC3H2, REXO2, RFX5, RHOBTB3, RMI2, RND3, RNF44, RNU6ATAC, RPN2, RRAD, RUSC2, SAE1, SAMD9, SAT1, SCAF4, SCD, SCG2,
SCRN1, SDC4, SEC24A, SECISBP2L, SEPHS1, SEPTIN2, SERP1, SERPINB7, SESN1, SH3PXD2A, SHROOM2, SHROOM3, SIK3, SINHCAF, SLC25A23, SLC25A4, SLC27A2, SLC2A12, SLC31A1, SLC35G2, SLC39A8, SLC43A2, SLC44A3, SLC45A3, SLC46A3,
SMAD3, SMAD5, SMAD6, SMARCD1, SMARCE1, SPARC, SRF, SRP72, SRPRA, STAT1, STC2, STK17A, STK38, SULF1, SUPT4H1, SURF4, SYTL4, TBC1D2B, TESK1, TLE5, TM4SF1, TMEM106C, TMEM150A, TMEM154, TMEM167B,
TMEM185B, TMEM214, TMEM245, TMEM44, TMEM45A, TMEM52B, TMEM9B, TNFRSF10B, TNFRSF21, TNFSF9, TNIP1, TOR1B, TRAM2, TRIM22, TRIM56, TRIM8, TRPC1, TUFT1, TYW3, UBAP2L, UBE2Q1, UBE4B, UCHL1, ULBP2, USP6,
VGLL4, WIPI1, WRAP73, YAP1, YWHAE, ZBED11, ZBED8, ZBTB4, ZCCHC14, ZFP90, ZFYVE26, ZNF260, ZNF462, ZNF529, ZNF609, ZNF770

Set: ARID1A KD human GSE37684 sample 1070
Study: GSE37684
